Organism: Homo sapiens
Source: Enrichr library LINCS L1000 Chem Pert
Set type: genes differentially expressed after treatment with a drug or compound
Resource: https://clue.io/

Up-regulated or higher (53):
- ABHD2 (abhydrolase domain containing 2, acylglycerol lipase)
- ADRA1A (adrenoceptor alpha 1A)
- AMDHD2 (amidohydrolase domain containing 2)
- AP1M2 (adaptor related protein complex 1 subunit mu 2)
- APOOL (apolipoprotein O like)
- ASRGL1 (asparaginase and isoaspartyl peptidase 1)
- BTF3P11 (basic transcription factor 3 pseudogene 11)
- CCNB2 (cyclin B2)
- CCP110 (centriolar coiled-coil protein 110)
- COLGALT2 (collagen beta(1-O)galactosyltransferase 2)
- COPZ2 (coat protein complex I subunit zeta 2)
- DEFB1 (defensin beta 1)
- DNMT1 (DNA methyltransferase 1)
- DOCK6 (dedicator of cytokinesis 6)
- EN1 (engrailed homeobox 1)
- GDI2 (GDP dissociation inhibitor 2)
- GJB5 (gap junction protein beta 5)
- HES1 (hes family bHLH transcription factor 1)
- HNRNPH2 (heterogeneous nuclear ribonucleoprotein H2)
- HSPH1 (heat shock protein family H (Hsp110) member 1)
- IGHM (immunoglobulin heavy constant mu)
- IL16 (interleukin 16)
- KAZALD1 (Kazal type serine peptidase inhibitor domain 1)
- KCNJ5 (potassium inwardly rectifying channel subfamily J member 5)
- KCNK5 (potassium two pore domain channel subfamily K member 5)
- KDM6A (lysine demethylase 6A)
- KLHL26 (kelch like family member 26)
- L1CAM (L1 cell adhesion molecule)
- NPEPL1 (aminopeptidase like 1)
- NQO2 (N-ribosyldihydronicotinamide:quinone dehydrogenase 2)
- NSUN6 (NOP2/Sun RNA methyltransferase 6)
- PCNA (proliferating cell nuclear antigen)
- PDK3 (pyruvate dehydrogenase kinase 3)
- PGAM1 (phosphoglycerate mutase 1)
- PKLR (pyruvate kinase L/R)
- PLXDC1 (plexin domain containing 1)
- PLXNA1 (plexin A1)
- PRX (periaxin)
- REEP4 (receptor accessory protein 4)
- RFPL2 (ret finger protein like 2)
- RFX1 (regulatory factor X1)
- RIMS2 (regulating synaptic membrane exocytosis 2)
- RPA1 (replication protein A1)
- RPL18 (ribosomal protein L18)
- RREB1 (ras responsive element binding protein 1)
- SERPINB13 (serpin family B member 13)
- SLC22A1 (solute carrier family 22 member 1)
- SLC3A2 (solute carrier family 3 member 2)
- SOD2 (superoxide dismutase 2)
- SPIDR (scaffold protein involved in DNA repair)
- SPINK2 (serine peptidase inhibitor Kazal type 2)
- SPPL2B (signal peptide peptidase like 2B)
- XK (X-linked Kx blood group antigen, Kell and VPS13A binding protein)

Down-regulated or lower (15):
- GYG2 (glycogenin 2)
- ABCB6 (ATP binding cassette subfamily B member 6 (LAN blood group))
- INHBE (inhibin subunit beta E)
- CDKN2A (cyclin dependent kinase inhibitor 2A)
- DCAF7 (DDB1 and CUL4 associated factor 7)
- ASGR2 (asialoglycoprotein receptor 2)
- HDGFL3 (HDGF like 3)
- NPR2 (natriuretic peptide receptor 2)
- ADCY2 (adenylate cyclase 2)
- INF2 (inverted formin 2)
- GTF2E2 (general transcription factor IIE subunit 2)
- DENND3 (DENN domain containing 3)
- RRAGA (Ras related GTP binding A)
- HLA-DRA (major histocompatibility complex, class II, DR alpha)
- ADCYAP1 (adenylate cyclase activating polypeptide 1)

Gene set: CPC007 A549 6H-mls-0075347.0001-10.0
